Gene list: Z-Guggulsterone
Species: Homo sapiens
Database: Enrichr library LINCS L1000 Chem Pert Consensus Sigs
Set type: genes differentially expressed after treatment with a drug or compound
Resource: https://maayanlab.cloud/sigcom-lincs/#/Download

Up-regulated or higher (247):
ABCA1, ACTG2, ADORA2B, ADSL, AHNAK2, AKAP1, AKT3, ALDH1L1, ALDH2, ALDH3A1, ALDH3A2, ALK, ANXA1, ANXA10, ANXA3, AP1S2, APOLD1, AQP9, AREG, ARHGAP29, ARID5B, ASPH, ATG3, AXL, AZGP1,
BANK1, BCAS2, BCL2A1, BCL6, BTBD3, C5AR1, CADM1, CCNB1, CCNL1, CD36, CD83, CDK2AP1, CEACAM5, CES3, CGGBP1, CH25H, CHGB, CHI3L2, CHIT1, CHRNA3, CLEC4A, CLEC7A, CNIH1, COTL1, COX5A,
CRELD2, CSF2RB, CTSH, CXCL2, CXCL8, CYP1A1, CYP1A2, CYP27A1, CYP4B1, DAAM1, DHRS3, DHRS9, DIO2, DKK1, DKK3, DLC1, DMBT1, DNAJA3, DPH5, DRG1, EDEM3, EFCAB14, EGR3, EIF1AY, EIF2S2,
EIF4G1, ELK4, ELOVL2, ETS1, EXPH5, EYA2, F3, FABP4, FABP5, FABP7, FBN2, FBXO11, FCN1, FGL2, FGR, FILIP1L, FLNA, FN1, FOSL1, FPR1, FXYD3, FZD6, GADD45B, GDF15, GNS,
GPM6B, GPRC5A, GREM1, GTF2H3, HACD1, HBB, HEY1, HHEX, HS3ST3A1, HSPG2, IFRD2, IL1RN, INHBB, INSM1, IRF6, ISL1, ITGA6, JAG1, KCNN4, KDM5D, KLF5, KRT81, LAMP3, LGR5, LMO2,
LMO3, LPP, LRIG1, LTB, LTF, LXN, LY86, LYZ, ME2, MECOM, MEFV, MET, MICAL1, MICAL2, MLPH, MMP12, MREG, MRPL40, MS4A1, MSMB, MT1E, MTHFD2, MUC5AC, MYBL1, MYBPC1,
MYC, MYL9, NCK1, NEBL, NMB, NMD3, NME4, NPEPL1, NPIPB3, NR1D2, NRP2, NSA2, NTAN1, OPHN1, PALLD, PGC, PHIP, PHLDA1, PLA2G2D, PLEKHJ1, PNN, PRR11, RAB32, RDX, RELB,
RET, RGCC, RGS10, RGS17, RGS20, RIPK2, RNF167, RSL1D1, RUFY2, RUFY3, RUVBL1, S100A10, S100B, SAMD4A, SCD5, SCG2, SCYL2, SDC2, SERPINE1, SET, SFRP1, SH3BP4, SIM2, SLC15A2, SLC25A37,
SLC35G2, SLC6A14, SMARCA1, SMOX, SMYD2, SNRNP25, SPARC, SPATS2L, SPOCK1, SPP1, STAC, STC2, STUB1, STX1A, SYNM, TACSTD2, TAGLN2, TCF7, TCIM, TCTN2, TENT5A, TFRC, TGFB2, TGFBI, THBD,
TLR5, TM7SF2, TMEM158, TMEM176A, TMEM176B, TMEM260, TNC, TNFRSF12A, TNS3, TOMM20, TSC22D1, TSPYL5, TYR, UPK1B, WSB2, XBP1, ZBTB20, ZC2HC1A, ZNF160, ZNF512B, ZNF652, ZNF721

Down-regulated or lower (249):
MSRB2, MEP1A, MCOLN1, KLK5, CYBRD1, TPSB2, MAGEA3, LY6E, JMJD6, RESF1, MTM1, BRD2, MFAP5, SLC1A1, TMEM45A, C1QB, ZBED2, C9, SUPV3L1, RETSAT, CDA, ESR1, PDGFRL, TMT1A, GRB14,
GCG, IFIT3, PDZK1, HMGN5, ARRB1, BAD, AKR1C3, SPINK1, BRD4, MFAP2, CLIC2, SMAD7, ANO3, IFITM3, DEFB1, CRP, EFNA1, NTRK2, UBQLN2, ALDOB, NINJ2, VNN1, PDGFRA, ACVR1B, MAGED1,
FAH, UGT2A3, LPCAT1, GNA11, FABP1, IGFBP6, CD8A, SCNN1A, SULT1A2, PCSK5, NELL2, MAPKAPK2, PLCL2, CARD10, GLOD4, GAS1, TPBG, FCGBP, BSG, AKR1C2, C1R, LTBP3, SERPING1, VCAM1, AEBP1,
PRDX6, AKR1C1, HIP1, NAT1, AP3S1, EIF5B, ECPAS, MAGEA12, PTPN3, CASP10, ADIRF, CFH, MGST3, PDCD4, DEPTOR, AKAP7, MYB, SIGLEC1, PCSK6, MRPS30, COL14A1, ELANE, SLC67A1, GUCA2A, AKAP8L,
CFB, FOXO4, RAB8A, FGB, GLG1, THBS2, LRRC19, OSBPL1A, EML3, TSPYL4, AZU1, RGL1, HSD17B2, MAGEA6, SYNE1, ADCY9, SERPINE2, SETBP1, FBXO21, LRRC15, KRAS, PSMD11, AGTR1, ISYNA1, CAMK2N1,
CLTB, APOBEC3G, IFI44, COPG1, PI3, TFF3, IFITM2, GABARAPL1, ACSM3, DSE, TEX10, CHD4, SLC27A2, DAB2, PLAAT3, COMMD3, NPC2, BST2, CLEC3B, ECI2, MAOB, HOXC6, MAGEB2, TPSAB1, HERC5,
FKBP2, BLNK, MAP7, TMPRSS3, SLC3A1, NFKBIB, VPS4B, AQP8, IGFBP2, DCN, SI, ALB, GSTA1, SMPDL3B, SKP2, LIMA1, CUL2, GZMB, LAPTM4B, ASS1, PAK1, HEPH, UPF2, MAGED2, DROSHA,
STAR, KRT19, GALNT1, UGT2B28, XK, SUB1, ALOX5AP, UBA1, PGAM1, ORC1, CYBA, CHST12, HOXC10, PLEKHM1, KBTBD11, MTA1, NPRL2, NRIP1, MZB1, UFM1, QPRT, LPCAT4, SERPINA5, PJA1, KIAA0232,
CLIC3, PLAAT4, SLC7A8, PCK1, CDC123, SCGB1D2, KRT14, COMP, ISG15, SLC26A3, CCND2, IFITM1, JCHAIN, RBM34, PSMD5, NLRP2, CYP1B1, WDR13, ABAT, HOXD3, PDZK1IP1, RBM47, PTGIS, SPRED2, NDRG1,
PAGE1, RAD23B, MRFAP1L1, MTRR, TENT4A, ABCB1, LEPROTL1, WT1, STAT4, NCOA2, ZG16, ANXA13, FAM110B, DLK1, STK26, SMC1A, RTN3, AQP3, MAPK13, COL16A1, GLUD1, NNMT, CCL5, OPTN
